Gene set: RNASE6
Species: Homo sapiens
Database: Harmonizome dataset LINCS L1000 CMAP CRISPR Knockout Consensus Signatures
Description: ribonuclease, RNase A family, k6. The protein encoded by this gene is a member of the ribonuclease A superfamily and functions in the urinary tract. The protein has broad-spectrum antimicrobial activity against pathogenic bacteria. [provided by RefSeq, Nov 2014] (NCBI Entrez Gene Database, 6039)
Link: https://ncbi.nlm.nih.gov/gene/6039
Set type: gene perturbation
Association: gene-gene associations by differential expression of gene A following perturbation of gene B
Measurement: gene expression by L1000 assay

Increased expression (250):
KRT14, PLS3, GJA1, ANXA1, HTRA1, TRIM29, SOX9, BGN, THBS2, CXCL14, KRT17, INHBB, KLK10, KRT23, CA2, S100A8, KRT5, LYPLA1, DKK1, RBM34, PI3, TM4SF1, ACAT2, SERPINA1, HEY1,
SNAI2, AREG, SERPINB5, KRT6B, EIF5A, MYBPC1, S100A10, CTNND1, FN1, SPRR3, MME, S100A9, COL5A2, DSP, GOLT1B, CEMIP, ADM, IL1RN, IFRD2, TMEM176A, DOK5, KRT16, XIC, CX3CL1, H2AC6,
AUTS2, RND3, SIRT3, RGS4, RGCC, SPRR1A, SPRR1B, FST, MXRA7, ID3, FGF1, STC2, PITX3, S100A2, MT1E, TPBG, UPP1, DKK3, TAGLN2, ATP6V1H, PLEKHM1, CHAC1, FGFBP1, EMP1, MT1H,
SDC1, AOC1, TWIST1, TMEM176B, TIMP2, MT1X, GLUL, MSMO1, LY96, PKP1, CAST, CAMK2N1, CLTB, CFI, TNS3, TFRC, SAT1, TRPS1, MT1HL1, LYPD3, KRT6A, REEP5, CXCR4, SEC14L1, CSRP2,
CHI3L1, ADD3, PELI1, DYNLL1, DSG3, ICAM2, CD9, SPRR2B, CTSZ, MT2A, GPX2, PCOLCE, ATP6V1C1, S100A7, RIDA, WARS1, MCL1, SDC4, SGCE, KRT7, SUPV3L1, JUP, SH3GLB1, SLC31A2, PEG10,
INHBA, AK5, LEF1, ITGB4, ACTA2, ZBED2, CX3CR1, GPRC5A, CXCL10, THY1, CRYAB, BAMBI, CLEC2B, SPRY2, PCDH9, BHLHE41, CHST15, GSTM3, EVI2A, CALML3, ACOX1, PPP1R3C, IFIT3, TUBB2B, SIRPA,
PLK2, POSTN, ID4, FSCN1, SLC35G2, KCTD12, LAMP5, IFI27, DEPP1, ID1, ATF3, TM4SF4, SNCA, RALB, GBP1, MRPL19, ADH5, LCP1, ACAA2, HIGD1A, TMEM70, OSBPL3, SHB, NEAT1, IRF1,
ZNF395, BBOX1, SERPINB2, FPR1, CXCL12, CNN2, GPX4, FABP7, DNAJA1, HACD2, CCNG2, ACAA1, CEL, RCAN1, CIAO2B, SLC16A1, TUBB2A, DNAJB9, HMGCS1, SWAP70, FEZ1, COL8A2, GLUD2, SGK1, TRIM22,
CTSD, ZIC1, TNFAIP6, EPS8L2, CEBPB, PERP, RTN2, UCHL3, RAPGEF3, CDH5, GOT1, TMBIM1, MARCHF5, ITFG1, FABP5, ADIRF, ATG3, ELOC, PTK2B, FOXD1, LHFPL6, SULF1, MMD, TSPO, ENC1,
GNG5, CRABP1, COL6A1, PLSCR1, F2RL1, MRPL13, GARRE1, SUCLA2, FDX1, ZFP36L2, AMOTL2, CCNA2, IFI6, SPP1, EFEMP1, MRPL18, SLC7A5, MFAP3L, MEN1, PRKCI, RNF128, MET, UBE2V2, MINK1, PFKFB3

Decreased expression (250):
COL4A5 AGR2 ALDH1A2 SLC44A4 RPS4Y1 TFF3 TFF1 WFDC2 ESR1 COL4A6 KANK2 BCHE TOX3 SCGB1A1 CLGN DES CRISP3 KDM5D KIF20A SPON1 LGALS13 PUF60 SFRP1 TNFAIP8 TGM2
FABP6 PBX1 TBL1X AKR1B1 KCNK3 SMTN CYP4B1 MAP7 MAGEB2 PRUNE2 DEGS1 GREB1 OLFM4 LAPTM4B NR2F2 CACNB2 OSR2 BASP1 CHRDL1 LTF TENT5A NEFH DCLK1 PIR CES1
OLFM1 CXCL1 CASP10 MSMB ALDH1A1 ACTG2 PLAT PRKCB MUC4 SELENBP1 MYH11 QPCT SI CPM APOD BTBD3 RBPMS DNMT3B ANO10 REEP1 CNN1 SLC24A3 GAL BAD DHDDS
RAI2 ZNF516 PRG2 USP7 SLC3A1 ABCB1 AMMECR1 PLN CKAP4 FCER2 GNA11 TIMELESS GALNT7 RAMP1 FXYD6 SETBP1 CADPS2 ENO2 LGR5 RETREG1 MATN2 ASRGL1 CYP1B1 TIMP4 EIF1AY
MYO5C RNFT2 TXNIP CUX1 MRPS2 ADH1B XK EPHB2 SERPINF1 EPCAM UGT2B17 FIS1 MLPH MS4A3 HMGN5 AOC3 NVL CHKB TGFBI MNS1 MOCOS LTBP4 HTATIP2 RARRES1 PNMA1
NBEA MYLIP SYNGR3 PGC RTN3 GNAI2 DNAJC12 DNMT3A RAB38 ARID4A REV3L RPL10 MIPEP SLC15A2 DACH1 PAEP GALNT12 P4HB CALML4 SUV39H1 ACE2 AMH CPS1 LMOD1 MAOA
RAD9A PLA2G7 ERBB4 SLC22A4 WNT4 MAGED1 SEMA4C ANKRD10 TMEM131 REG3A PRKACB NME4 DLGAP5 CDH3 UBR4 HSPB8 KCNN2 TRIM44 SPAG6 ELANE IGFBP2 IRX5 SERPINB6 HOXA11 PROCR
SETD5 SLC26A2 CSGALNACT1 PRKCZ MPHOSPH8 ARID1A GDE1 ARL4A PTP4A3 ZBBX CPA3 ELAPOR1 SH3BGRL CLCA1 PCGF2 KLK2 RERE HS3ST1 PACRG STK26 P2RY14 SIAH2 SVIL CROCCP2 TSPAN12
PLA2G2A AMACR ODC1 CDK2AP2 TMSB15A CDS1 ROR2 ABCC4 TRAF5 TMEM231 SFTPB PRC1 PART1 PIERCE1 PITPNC1 PPM1D CDKN2C PDZRN4 DNMBP SEC16A TOP2B GANAB DPT COL21A1 NFE2L3
LRRC31 EIF4G1 ITGB3 PPA2 WT1 HP PLEKHF2 DIXDC1 SIDT1 DDX3Y POLG2 CXCL6 CTSC CACNA1D KCNMB1 IGF1 GSAP ITPR1 FGF13 ABCA3 KCND3 GFI1 FGFR1 MGP EFHC2
